Organism: Homo sapiens
Source: DSigDB
Evidence: expression signature from Connectivity Map microarrays

Down in PC3 cells (12):
ABO, ADCY8, AZGP1, CCL5, DOCK2, ITGB7, MSMB, SIX3, SMURF1, SPATA1, SSX1, ZNF155

Up in PC3 cells (7):
- EEA1 (early endosome antigen 1)
- MANSC1 (MANSC domain containing 1)
- UTP18 (UTP18 small subunit processome component)
- SCAMP1 (secretory carrier membrane protein 1)
- ZMYM2 (zinc finger MYM-type containing 2)
- KIAA0485
- SERPINB2 (serpin family B member 2)

Compound: pepstatin
